# EPO_human_CD34+ derived erythoblast_GDS4557_ligand:165

Organism: Homo sapiens
Source: Enrichr library Ligand Perturbations from GEO
Set type: genes differentially expressed after treatment with a ligand
Resource: http://www.ncbi.nlm.nih.gov/geo/

Up-regulated or higher (325):
SELENOK, NARF, PSMA4, GMNN, ARRDC3, LOC100286909, SPTA1, HNRNPA1, MCM2, TCERG1, PI4K2A, RHD, CIAO2B, LEPROT, PSMD6, TTC32, ID2, STMP1, PTTG1, PPP1R15A, AQP3, RNF139-DT, MT-CO1, H2BC5, H2BC12,
RCL1, PPP2R5E, UQCRFS1, MAFG, MRFAP1, PSMC6, H2AJ, ZFP36, HSP90AA1, BZW2, EPB42, CEP20, HSPA5, EAPP, WDR82, BTG2, LXN, SS18L2, MAPK6, DDX5, KCNN4, GLA, GABARAPL3, NUP37, GPBP1,
PSMA6, CDKN3, BTAF1, MRPL27, FBXO30, TAL1, NOP10, MT-ND4, GSTO1, TSC22D1, DBF4, VDAC2, HEBP1, PSMD13, RIC8A, FAM117A, YWHAG, ANKMY2, TSPAN13, TXNIP, PSMD10, SRSF2, ARL6IP1, TIMM23, CA1,
EIF4G2, CCNH, H2AC19, HSPA8, ATF4, SLC30A1, DDX21, RPS27L, CAPZA1, STAM, BCAS2, JUNB, HIGD1A, TAF7, DNAJB1, HMBS, TXNRD1, VWA5A, FOS, TRMT112, TUBB3, DUSP1, CALM2, SRXN1, TUBB4B,
TM2D3, NPIPB5, CDC20, MINPP1, LAPTM4A, GSR, GADD45A, MORF4L1, DKC1, PET100, MORF4L2, PSMB1, RPL36AL, HSPA1B, TMBIM1, JARID2, NEAT1, ZNF23, TERF2IP, KEAP1, PLIN2, RAD51AP1, PSMG2, KLF1, RFC4,
MRPL18, RFESD, MMD, CTR9, NDUFB9, TAF9, ISG20, UBAC1, SLC22A16, DPM1, RNF19A, HSP90AB1, PSMD12, AKR1C1, FHL2, SRP19, NORAD, POMP, ASF1A, RUMY4, TUFT1, WASH3P, CDK1, RRM2, PSMD14,
RBM4, CWC15, RSRC2, DCTN6, KPNA2, EIF1B, CORO1C, B4GALT5, H2BC12L, CYTOR, MALAT1, AKR1C3, C14orf119, NCAPG, ASH1L-AS1, TXNL1, H2AZ1, ZC3HAV1, MFAP1, UCP2, RSRP1, SNRPA, MOSPD1, ATG2A, ID2B,
H2AC6, H2BC21, CHMP5, PSMB4, BEX1, MRPL49, LRRC47, NDUFV2, CA2, EIF4A1, LUC7L3, AMMECR1, DIABLO, TOPORS, TTC4, RACGAP1, NACA, RAN, HBB, H1-2, RAB1A, PTMA, FAM13A, UTP3, ZFAND2A,
EXOSC9, TMEM70, SRSF5, UBC, H3C10, MAD2L1BP, PNMA1, CCND3, UBE2S, HNRNPH1, LBH, TRIM10, DNTTIP2, CPOX, XIST, LOC81691, PPME1, NFE2, TP53BP2, ORC6, ARF4, CTNNAL1, CD36, CCNA2, PCNA,
CKS2, HMOX1, BSG, EIF4A3, PAQR9, BLOC1S2, HSPA1A, HEMGN, MTMR4, TXN, PFDN2, WASH7P, ANP32B, PRC1, NET1, HNRNPAB, CHST2, CMC2, FASTKD5, EIF2S1, GYPA, ERV3-2, MAPK1IP1L, PTGES3, SUMO2,
SLBP, GLUL, LOC644656, HNRNPU, CLEC2B, GCLM, CCRL2, MOB1B, JAGN1, HSPA6, UBE2C, KHDC4, RBX1, YPEL4, H3-3B, YPEL5, EPM2AIP1, TPST2, SAT1, SIRT3, RPF2, EGR1, TBPL1, CCT2, ADM,
ATP5MJ, HJURP, PCID2, CETN3, IER5, FAM53C, BUB1B, WASH2P, KLF10, NMI, JUN, CD58, PNP, TUBA1C, CTSL, MT-ATP6, HMGB2, ZCCHC8, ERH, IER2, MMADHC, CHAC2, CCNB1, ZRANB2, PI4KAP1,
UBE2T, CNBP, PCF11, ARRDC4, SNHG1, CRLF3, MRPL47, BAG3, HBD, SMNDC1, ACTG1, SNRPG, MIR22HG, GTF2B, GCNT2, DDI2, HNRNPA1P10, FTL, NOP58, SLC4A1, BLVRB, DAD1, CBLL1, ERMAP, RHAG

Down-regulated or lower (275):
AARS1, ACTR10, ADIPOR1, ALAS2, ALDOA, ANK1, AP2B1, AP2M1, AP2S1, ARG2, ATP5F1E, ATP5MG, ATP6V0C, ATP6V1A, B4GALT3, BABAM1, BAG1, BIRC2, BNIP3L, BPGM, C6orf62, CCNDBP1, CCNI, CD99, CDIPT,
CEBPB, CHCHD2, CHPT1, CLC, CLIC2, CMPK2, CNPPD1, COX6A1, COX6C, COX7A2, COX8A, COXFA4, CPA3, CPEB4, CR1L, CREG1, CSDE1, CSTB, CYB5R3, CYSTM1, DAP, DCAF12, EEF1A1, EEF1B2, EEF1G,
EEF2, EIF1AY, EIF3CL, EPB41, ERFE, FBXO7, FBXO9, FDFT1, FECH, FIS1, FOXO3, FTH1P5, GABARAP, GABARAPL2, GAPDH, GARS1, GCLC, GFUS, GHITM, GLRX5, GNAS, GPR146, GPX1, GPX4, GSPT1,
GTF3A, GUCD1, GYPC, HBBP1, HBG2, HBM, HBQ1, HK1, HLA-A, HSD17B11, IARS1, IFI27, IGF2BP2, IRS2, ISCA1, ISCU, ITM2B, JAZF1, JTB, KDM5D, KLF3, KLHDC2, KRT1, KTN1, LAMTOR1,
LDHA, LDHB, LGALS3, LPIN2, LRP10, MAN1A1, MAP1LC3B, MARCHF2, MARCHF8, MARF1, MAT2B, MBNL3, MDH1, METTL9, MFHAS1, MFSD1, MICAL2, MIMS2, MKRN1, MSMO1, MT-ND3, MT2A, MXI1, NDUFA1, NDUFA13,
NDUFA3, NIBAN1, NINJ2, NPC2, NSA2, OAT, OAZ1, OPTN, OR2W3, PABPC1, PCBP1, PCGF5, PFDN5, PFN1, PIP4K2A, PKD1P1, PLCL2, PLEK2, PNRC1, PPIA, PRDX1, PRDX2, PRDX5, PRKAR2B, PSME1,
PTEN, PTP4A2, R3HDM4, RACK1, RANBP10, RBM38, RETREG2, RIOK3, RNF10, RNF11, RPIA, RPL10A, RPL11, RPL12, RPL13, RPL13A, RPL13AP6, RPL14, RPL19, RPL21, RPL22, RPL23A, RPL26, RPL27, RPL28,
RPL29, RPL3, RPL30, RPL31, RPL32, RPL34, RPL36, RPL36A, RPL39, RPL4, RPL41, RPL7A, RPL8, RPLP0, RPLP0P6, RPLP1, RPS11, RPS12, RPS13, RPS14, RPS15, RPS17, RPS18, RPS2, RPS20,
RPS21, RPS24, RPS28, RPS29, RPS3A, RPS4X, RPS4Y1, RPS5, RPS6, RPS7, RPSA, RRAGC, RSAD2, RTN3, RUNDC3A, S100A10, S100A4, SELENBP1, SET, SH3BGRL, SIAH2, SLC14A1, SLC22A4, SLC25A39, SLC25A5,
SLC25A6, SLC2A1, SLC38A2, SLC7A5, SNCA, SNRPD2, SNX3, SSR4, ST13, STRADB, STX17-AS1, SYNE3, TBC1D3H, TBCEL, TCEA1, TFDP1, TIMP1, TMCC2, TMOD1, TMSB4X, TOMM7, TPT1, TRAK2, TRIB3, TRIM58,
TSC22D3, TSPAN5, TSPO, TUBB, UBA52, UFC1, UQCR11, UQCRH, UQCRQ, USP7, USP9X, UXT, VAMP7, VCF1, VTI1B, WASHC2C, WDR26, WNK1, WWC3, XPO7, XPOT, YBX1, YBX3, YWHAB, ZMAT2

Study: GDS4557
